# GSE153871 0 V 2 CYTARABINE HUMAN

Organism: Homo sapiens
Source: Enrichr library RummaGEO DrugPerturbations 2025
Set type: genes differentially expressed after treatment with a drug or compound
Resource: https://rummageo.com/

Up-regulated or higher (218):
ABCA4, ABHD4, ABLIM3, ACTBL2, ADAMTS12, ADAMTS16, ADCY6, ADD3, ADGRV1, AIG1, AMPH, ANKRD1, ARAP1, ARHGEF2, ARL14, ARL17B, ARVCF, ATP13A3, BCL2L1, BMAL1, BRI3BP, BRIP1, BTN2A2, CAMK1, CAMK4,
CASP10, CBARP, CCDC187, CCND3, CCP110, CCR7, CDH24, CDK18, CDPF1, CEP120, CERS1, CFAP58, CGNL1, CHRNA3, CLDN1, COG6, COL11A1, COL17A1, COL21A1, COL22A1, COL4A1, COL4A4, CRTAC1, CRYBG2, CYRIA,
DGKA, DMBT1, DNAJC6, DNMT3A, DOK4, DSCC1, E2F2, EBI3, ECM1, EHBP1L1, ELOVL7, EMID1, ENO2, EPAS1, EPB41L2, EPB41L4A, EPB41L5, ERAP1, FAM111A, FCGRT, FCHO1, FGF21, FGFR1, FKBP9, FLG,
FSTL1, FUCA1, GAB2, GABRG1, GDF15, GGT7, GKN1, GLP2R, GMPPA, GMPR2, GP6, GPR137C, HEY1, HOOK2, HPSE, HS1BP3, HUNK, IL11, IL24, IL2RB, INHBE, INSR, IQGAP2, IRAG2, KCNC4,
KL, LAMA1, LGALS7B, LGR4, LIMCH1, LMBRD2, LNPK, LRATD2, LRRC20, LTBP1, LURAP1L, LYSMD3, LZTS1, LZTS3, MAN2B2, MAP3K5, MAP4K2, MAP7, MAPK9, MARCO, MAST4, MCAM, MELTF, MLLT11, MMP14,
MOB3B, MOSPD1, MTA3, MTCL2, MYO3A, MYO7A, NBPF1, NCAM1, NEDD9, NEMP1, NMRK2, NNT, NTN1, NUP210, NUPR1, NUSAP1, NYNRIN, OAS3, OTULINL, P3H2, PAPSS2, PARM1, PCLAF, PCYOX1, PGAP1,
PITPNM2, PLEKHA6, PLEKHF1, PLXNB3, PNMA2, PPP2R5B, PRKAA2, PRRG4, PSMC3IP, PTGFRN, PYGL, RAB15, RAB3B, RCAN3, RIPK4, RPS6KA1, RRM2, RTL5, SAMD12, SAMHD1, SDC1, SECISBP2L, SEMA3C, SEPTIN8, SESTD1,
SIGLEC14, SIM1, SIRT2, SLC12A6, SLC16A12, SLC1A4, SLC26A2, SLC2A9, SMOC1, SPNS1, SRR, SSX7, SUGCT, SV2A, SYTL1, SYTL2, TANC1, TCEA3, TCEAL7, TEP1, TGFA, TGFBR3, TMC6, TMEM106C, TMEM107,
TMEM25, TMEM44, TMEM63A, TMEM98, TMPRSS3, TNFRSF14, TP53INP1, TRIM38, UBE2QL1, UBXN4, UGGT2, VAMP8, VWA3B, VWA5B2, WIPF1, ZDBF2, ZNF664, ZSWIM8

Down-regulated or lower (636):
AAAS AAR2 AARS1 ABCF1 ABCF2 ACD ACTG1 ACTN1 ACTR5 ACY1 ADAM19 ADAMTSL1 ADAR ADSL AIMP2 ALDH18A1 ALDH1B1 ALG3 ALKBH8 ANAPC15 ANP32B ANXA2 APEX1 API5 APRT
ARF1 ARHGAP19 ARHGAP29 ARHGDIA ARMC6 ARMC8 ASCC2 ASPM ATF4 ATF6 ATP5F1A ATP5F1B ATP5PB AURKA AVEN B4GALT2 B4GALT3 BAG1 BANF1 BCAP31 BCAR1 BCAT1 BCL7B BCLAF1 BEND3
BICD1 BMS1 BOP1 BRD1 BRIX1 BTNL2 BUB1 BUD23 BYSL C1QBP CAMKK1 CAMSAP2 CAPN2 CAPRIN1 CAPZA2 CASC3 CAV1 CAVIN1 CBFB CBX3 CCDC137 CCDC85C CCDC86 CCT3 CCT5
CCT8 CD44 CDK4 CENPN CFDP1 CHCHD3 CHD4 CHKA CHRAC1 CIAPIN1 CILK1 CLIC1 CLN6 CLPX CLUH CMSS1 CNBP CNN3 CNOT7 COA7 COASY COIL COL8A1 COMMD8 COTL1
CRCP CS CSDE1 CSE1L CT45A1 CTCF CTCFL CTNNAL1 CTSC CYB5B CYCS DARS1 DCAF1 DCAF4 DCBLD2 DCUN1D5 DDB1 DDX19A DDX23 DDX27 DDX3X DDX41 DDX49 DDX54 DENR
DHCR24 DHRS2 DHX15 DHX37 DHX38 DHX9 DIMT1 DKC1 DLGAP3 DNAJA1 DNAJA3 DNAJB12 DNAJB6 DNAJC11 DNAJC5 DNAJC7 DNAJC9 DNM1L DNMT1 DPH1 DPH2 DPM2 DR1 DTD1 DUS2
E2F4 EARS2 EBNA1BP2 EFHD2 EFTUD2 EIF1AX EIF2B3 EIF2B5 EIF3A EIF3B EIF3D EIF3E EIF3I EIF4A1 EIF4A3 EIF4E EIF4G1 EIF4G2 EIF4H EIF5AL1 EIF5B EIF6 ELAC2 EMG1 ENO1
EP300 ERBIN ETF1 ETS1 EWSR1 EXOSC7 EZR FAM120A FAM168B FAM20B FAR1 FJX1 FLII FLNA FLNC FOXJ3 FPGS FRMD6 FTSJ1 FUBP3 FUNDC2 G3BP1 G6PC3 GADD45GIP1 GAPDH
GCFC2 GFUS GHITM GLG1 GNG12 GRK6 GRSF1 GRWD1 GTF3C4 GTPBP6 H2BC12 HDGF HEATR1 HIRA HMGA1 HMGB1 HMGN2 HNRNPAB HNRNPC HNRNPF HNRNPH2 HNRNPK HNRNPM HNRNPR HNRNPU
HOXC8 HSBP1 HSF1 HSP90AA1 HSP90AB1 HSPA14 HSPA8 IARS1 IFITM3 IFT74 IGF2BP2 IKBKE ILF2 ILF3 IMMT IMP4 IMPDH1 IMPDH2 INTS10 INTS13 INTS14 INTS9 IPO4 IPO7 IRAK1
ISG20L2 IST1 ITPK1 IVD JADE1 KARS1 KAT5 KCTD6 KDELR2 KDM2A KHSRP KIF5B KLHL21 KPNB1 KTN1 LARP1 LARP4B LAS1L LDHA LDHB LDLR LMNA LRFN4 LRIG3 LSG1
LSM6 M6PR MAGEA1 MAGEA4 MAGI1 MAP2K3 MAP4 MARK2 MARK3 MCM5 MCM6 MCM7 MCRS1 MDH2 MED19 MED20 METTL16 MFN2 MIURF MOGAT2 MON1A MON1B MORC2 MPHOSPH10 MRFAP1
MRPL1 MRPL12 MRPL13 MRPL16 MRPL20 MRPL3 MRPL47 MRPL54 MRPS23 MRPS34 MRPS35 MRTFA MRTO4 MSN MSRB1 MSTO1 MT1X MT2A MTERF3 MTHFD1L MYC MYH9 NAA15 NAE1 NAT10
NDST1 NDUFA9 NELFCD NFE2L1 NFKBIE NFYA NHP2 NIP7 NLN NLRP2B NNMT NOB1 NOC2L NOC3L NOL12 NOLC1 NOP14 NOP16 NOP56 NOP58 NPM1 NQO1 NR2F2 NRAS NSDHL
NSFL1C NTMT1 NUB1 NUBP2 NUCKS1 NUP188 NUP205 NUP214 NUP50 NUP88 NUP93 NUP98 OSTC PABPC1 PABPC4 PAK1IP1 PANX1 PAPOLA PARP1 PASD1 PBDC1 PDAP1 PEA15 PEF1 PELP1
PES1 PFAS PFN1 PGAM4 PHB1 PHB2 PHF19 PHF5A PHRF1 PITPNB PKM PLK1 PMM2 PMPCA PNMA1 POLDIP3 POLE3 POLGARF POLR1A POLR2B POLR2H POLR3D POLR3E POLR3H POM121
POM121C PPARGC1B PPIA PPIF PPIH PPIL1 PPP1CC PPRC1 PQBP1 PRCC PRDX3 PRMT1 PRPF19 PRPF8 PRPS1L1 PSMA3 PSMA4 PSMB1 PSMB3 PSMB6 PSMB7 PSMC4 PSMD13 PSMD14 PSMD7
PTBP1 PTGES2 PTMA PTPN1 PTPN11 PTPRA PUF60 PUS1 PVALB PWP1 PYCR3 QRICH1 QRSL1 RAB1B RAD23B RAN RANGAP1 RAVER1 RBFOX3 RBM10 RBM12 RBM14-RBM4 RBM17 RBM3 RBM8A
RCC1 RCL1 RELB RFT1 RFWD3 RIC8A RIOX2 RITA1 RNASE3 RNF4 RNF40 RPIA RPL7L1 RPS19BP1 RRP12 RRP15 RRP1B RRP9 RSL1D1 RSU1 RUMY2 RUVBL1 RXRB SAAL1 SAFB
SCD SDAD1 SDR39U1 SEC13 SEC23IP SECISBP2 SEH1L SELENOH SEPTIN12 SERBP1 SET SF1 SF3A1 SF3B2 SF3B3 SFPQ SGTA SHLD2 SINHCAF SKIC8 SLC25A21 SLC2A1 SLC4A2 SLC7A2 SLC7A5
SLC7A6 SLC7A6OS SLC9B2 SMARCA5 SMARCB1 SMC3 SMG5 SMG8 SMIM24 SMU1 SMYD5 SND1 SNRPC SNRPD2 SNU13 SON SP2 SPCS1 SPTLC1 SQLE SRF SRFBP1 SRSF3 SSB SSBP1
SSNA1 SSRP1 ST6GALNAC5 STARD7 STAU1 STK40 STOML2 SUB1 SURF6 SYMPK SYNCRIP SYS1 TAGLN2 TARBP2 TARS1 TATDN1 TATDN2 TBC1D23 TBL3 TCERG1 TEAD4 TFAM TFE3 TGIF2 TGM2
THAP12 THBS1 THEM4 THOC5 THOC6 THOC7 THRAP3 THUMPD3 TIMM10 TJP1 TKT TMEM231 TMEM43 TMEM87A TNNC1 TNPO3 TOMM22 TOMM40 TOMM5 TOMM6 TOP1 TOP1MT TPM3 TRAP1 TRAPPC2L
TRIM28 TRMT61A TRPM6 TSNAX TSR1 TUBA1C TUBB6 TUBGCP3 TUT1 TXNDC12 TXNL4B U2AF2 UAP1 UBAP2L UBE2D3 UBE2O UBE3A UBQLN1 UCK2 UNG URM1 USP21 USP24 USP32 USP5
UTP4 VAC14 VARS1 VCP VPS4A VPS72 WAC WAPL WBP11 WDR1 WDR3 WDR33 WDR45B WDR6 WDR74 WDR81 WDR82 WWC1 WWP2 XPO1 XRCC6 YBX1 YJU2 YME1L1 YRDC
YWHAE YWHAG YWHAQ YWHAZ ZC3H3 ZC3H7B ZC3HC1 ZCRB1 ZFP36L1 ZFR ZYX

Study: GSE153871
